Organism: Homo sapiens
Source: Harmonizome dataset LINCS L1000 CMAP CRISPR Knockout Consensus Signatures
Set type: gene perturbation
Association: gene-gene associations by differential expression of gene A following perturbation of gene B
Measurement: gene expression by L1000 assay

Increased expression (249):
GNAS, MAP7, FABP4, HSPA1A, TSPAN13, MGLL, XIC, MAGEA3, SLC38A1, MCOLN1, KRT7, GOLGA8A, TIMP3, DYNLL1, HOPX, PPL, PTPN13, SCGB2A2, TENT5A, MIR22HG, NEAT1, PLXNB2, DNAJA3, HOXC6, ADIRF,
MFAP5, GNG11, PERP, MN1, GREM1, ECM1, SIK1, PHACTR2, GPNMB, SLC31A2, HEATR1, SPRR3, AREG, ADCY9, TSC22D2, ELF5, ADH1B, BRD4, MAGEA12, KRT14, SLC16A6, ACTN4, CUX1, CDIPT, PROM1,
SGK1, IER5, NFATC3, PAX5, SEMA3C, KRT17, CTSA, PLCB4, CEBPA, RRAGC, HECA, CXCL14, PTGIS, CEACAM6, TICAM1, SERTAD2, MAEA, SPRR1B, AKR1C2, HMOX1, JUP, G0S2, EHD3, JMJD6, SCAF11,
RBPMS, CRISP3, RUNX3, MYH11, RABEP2, PRSS8, COL10A1, CRK, CPT1A, PGRMC2, NCK2, TCF4, MBD2, GAPDH, EGFL6, ZNF281, DAB2, IL1B, PLEKHM1, KANK1, AMIGO2, STK39, SPRR2B, HSPB8, CCL19,
HSD17B2, PDGFC, RAB11FIP1, RBMS1, GAREM1, SERPINB5, VWF, DKK1, WIPI1, MARF1, LRPAP1, NBPF10, RASA4, TWIST1, SVEP1, TACSTD2, MTCL1, PEG10, PSCA, OSBPL2, ADIPOQ, CLIC3, ZDHHC11, APOD, NOTCH2NLA,
ZNF185, MYO6, DOCK9, SLIT2, GUCY1A1, INPP4B, EIF5B, IFI27, AMOTL2, IGF1R, DUSP7, BLNK, ACSL1, COL15A1, PLXND1, ARHGEF40, SPINK2, SEC62, AQP1, SLCO3A1, ZNF750, LRRFIP1, RFTN1, SFTPC, AMDHD2,
MXD4, ATP9A, FLII, ENPP2, CTSZ, SLC2A6, TIMP1, SF3B2, LPIN1, PDLIM2, DDX21, CXCL13, TENT4A, ZMIZ1, PILRB, SMAD7, KLHL24, MKNK2, BICC1, SYCP2, SMARCC2, ADO, FAM193A, EFNA1, UBA1,
KPNB1, POLR2D, CDR2L, SASH1, INSR, CEL, IL6, FCN3, ADGRF5, LYPD3, AOC3, LIMCH1, ELOB, CHD4, RRBP1, CLEC3B, PIGG, FILIP1L, ITGBL1, GUSBP3, SLC20A1, FBLN2, IGF2R, SPRR1A, TNK2,
TFAP2C, CDC34, SETD5, RUBCN, LAMB1, PLIN1, DSG3, CRCT1, CD72, IGSF3, MNT, DRAM1, MEOX1, FKBP11, DDX3X, PKD1P1, RHOD, CHMP2A, GOLGB1, ZSWIM8, ASPN, ITIH5, TRIO, THBS2, BEX4,
DPT, INHBA, GALNT14, CSK, HAUS3, MPRIP, SUSD6, TXLNA, OXTR, SPINT1, H2BC5, KRT16, FAM50A, GAS1, NPC1, NFKBIE, NPIPA1, PRRC2C, XPC, ERG, TNIP2, BAZ2B, IL1RN, AQP3

Decreased expression (250):
RPS4Y1, FCGBP, ENO2, APOBEC3G, NUSAP1, GJA1, CNN3, AK4, FABP7, PUF60, LCN2, STEAP1, RNF167, CCL20, CFI, ACP3, WFDC2, SORD, APOC2, DIRAS3, CHI3L1, PLAAT4, EIF1AY, ARPP19, PLAT,
PLP1, DOK5, PRKCA, HMGB2, PCP4, DDX11, CASP1, CTSH, NDP, CCK, ENC1, SERPINA1, GAP43, SLC4A4, CHI3L2, TRMT5, LPAR6, SELENOW, PECR, NTS, TMOD1, LGR5, AGT, SDHAF3, EPHB2,
MAP2K5, PSMB9, KDM5D, ABCG2, SST, PADI2, ADI1, RGS4, CETN2, VSNL1, IKBKE, PMP2, MDK, CCNB1IP1, ANXA2, NAV3, OLFM4, CLCA1, RCBTB2, PSPH, CX3CR1, HAUS4, DCK, TMEM38B, PRUNE2,
MEN1, GPM6A, ATP1A2, CD2, FAM171A1, RUBCNL, POLE2, TUBB2A, PARM1, LCP2, TCEAL2, TLR4, TMEM14A, TMEM14B, EVI2A, DCXR, RGS10, NELL2, TMEM35A, ASRGL1, SRGN, TCEAL1, BEX1, COL21A1, IL33,
ARHGAP26, VWA5A, MMP12, MCTP1, ALOX5, RARRES1, TRIB2, BCL11A, TSPAN7, POLB, NPY, TFF3, SV2A, GCA, SOX9, CEP15, RPA3, LY6H, RNASE6, COPS4, AOC1, GFAP, SNCAIP, SNX10, FAIM2,
GLO1, HP, AP1S2, SERPINB9, PTPRN2, PNMA2, YWHAH, SGMS1, MNDA, DCUN1D4, DMD, PIR, NPM3, PEX2, MRPL48, ECI2, DUSP22, IFITM1, BPHL, NTAQ1, MATN2, TIMM9, TMX1, IFT46, PTTG1,
IL7, CD48, RPA2, EAPP, SYBU, GPX1, ALOX5AP, CORO1A, PAK1, SALL1, TADA2A, NRN1, SPA17, TNNT1, POT1, KLHDC3, TIMM22, RAB6B, ZNF226, VEGFA, CDC42EP4, ZDHHC6, H2AX, ZDHHC4, IGFBP5,
LCP1, SUMO3, ARID4A, ST3GAL6, SCD, DLGAP5, IL2RG, ASNSD1, SLC2A3, MT3, BIN2, GNAO1, HSPA12A, ZNF277, MCM6, LYN, MYBPC1, LSM2, ACAT2, BATF3, DENND2B, LGALS3, HNMT, GRIA2, NUCKS1,
TEAD4, COL1A2, ZBTB18, H1-10, PEG3, PRIM1, SUCLG2, TMEM231, ITGAM, CNPY3, TSPOAP1, KIFAP3, NIPSNAP2, FLOT1, GSTT1, PSRC1, EMP3, ATP2B4, CLNS1A, CA14, PPP3CB, DMAC2L, PYCARD, BTN3A1, BIRC3,
MAP2K6, ACOX2, STMN2, MYO1C, LAIR2, PKIA, CCNB1, PITX3, SLN, IFITM2, ARL3, GPM6B, COMMD3, FAR2, SLC47A1, GSAP, CD86, CLDND1, NQO1, CSGALNACT1, MRPS10, LTF, PLA2G2A, THYN1, FOS

Gene set: TAP1
transporter 1, ATP-binding cassette, sub-family B (MDR/TAP). The membrane-associated protein encoded by this gene is a member of the superfamily of ATP-binding cassette (ABC) transporters. ABC proteins transport various molecules across extra- and intra-cellular membranes. ABC genes are divided into seven distinct subfamilies (ABC1, MDR/TAP, MRP, ALD, OABP, GCN20, White). This protein is a member of the MDR/TAP subfamily. Members of the MDR/TAP subfamily are involved in multidrug resistance. The protein encoded by this gene is involved in the pumping of degraded cytosolic peptides across the endoplasmic reticulum into the membrane-bound compartment where class I molecules assemble. Mutations in this gene may be associated with ankylosing spondylitis, insulin-dependent diabetes mellitus, and celiac disease. Two transcript variants encoding different isoforms have been found for this gene. [provided by RefSeq, May 2014] (NCBI Entrez Gene Database, 6890)
Link: https://ncbi.nlm.nih.gov/gene/6890
